# spiramycin-4319

Organism: Homo sapiens
Source: Harmonizome dataset CMAP Signatures of Differentially Expressed Genes for Small Molecules
Set type: small molecule perturbation
Association: gene-small molecule associations by differential expression of gene following small molecule perturbation
Measurement: gene expression by microarray

Increased expression (99):
- ABHD2 (abhydrolase domain containing 2, acylglycerol lipase)
- ADAM15 (ADAM metallopeptidase domain 15)
- ARTN (artemin)
- ATP11A (ATPase phospholipid transporting 11A)
- B3GNT2 (UDP-GlcNAc:betaGal beta-1,3-N-acetylglucosaminyltransferase 2)
- B9D1 (B9 domain containing 1)
- B9D2 (B9 domain containing 2)
- BABAM2 (BRISC and BRCA1 A complex member 2)
- BTD (biotinidase)
- CALU (calumenin)
- CAMK4 (calcium/calmodulin dependent protein kinase IV)
- CDK10 (cyclin dependent kinase 10)
- CDKN2B (cyclin dependent kinase inhibitor 2B)
- CEBPA (CCAAT enhancer binding protein alpha)
- CLTCL1 (clathrin heavy chain like 1)
- COL1A2 (collagen type I alpha 2 chain)
- COL4A1 (collagen type IV alpha 1 chain)
- CRTC1 (CREB regulated transcription coactivator 1)
- DCAF1 (DDB1 and CUL4 associated factor 1)
- DDX51 (DEAD-box helicase 51)
- DGKA (diacylglycerol kinase alpha)
- DMBT1 (deleted in malignant brain tumors 1)
- DOK4 (docking protein 4)
- DPYSL4 (dihydropyrimidinase like 4)
- DUSP1 (dual specificity phosphatase 1)
- DUSP3 (dual specificity phosphatase 3)
- EDN1 (endothelin 1)
- ELMO2 (engulfment and cell motility 2)
- FHL1 (four and a half LIM domains 1)
- FOXRED2 (FAD dependent oxidoreductase domain containing 2)
- FUBP1 (far upstream element binding protein 1)
- GABRB2 (gamma-aminobutyric acid type A receptor subunit beta2)
- GAL3ST4 (galactose-3-O-sulfotransferase 4)
- GPER1 (G protein-coupled estrogen receptor 1)
- GPR137 (G protein-coupled receptor 137)
- GPR19 (G protein-coupled receptor 19)
- GRK4 (G protein-coupled receptor kinase 4)
- GRM7 (glutamate metabotropic receptor 7)
- HAP1 (huntingtin associated protein 1)
- HDAC11 (histone deacetylase 11)
- IL11 (interleukin 11)
- IQSEC2 (IQ motif and Sec7 domain ArfGEF 2)
- KITLG (KIT ligand)
- KLHL22 (kelch like family member 22)
- KMT2A (lysine methyltransferase 2A)
- LPCAT3 (lysophosphatidylcholine acyltransferase 3)
- LPIN1 (lipin 1)
- MAPK14 (mitogen-activated protein kinase 14)
- MEF2D (myocyte enhancer factor 2D)
- MFAP3 (microfibril associated protein 3)
- MLXIP (MLX interacting protein)
- MTMR1 (myotubularin related protein 1)
- MUC7 (mucin 7, secreted)
- NBEAL2 (neurobeachin like 2)
- NCOA3 (nuclear receptor coactivator 3)
- NEK9 (NIMA related kinase 9)
- NFKBIB (NFKB inhibitor beta)
- NHERF2 (NHERF family PDZ scaffold protein 2)
- NR2F6 (nuclear receptor subfamily 2 group F member 6)
- OLFML2B (olfactomedin like 2B)
- OPRL1 (opioid related nociceptin receptor 1)
- PAWR (pro-apoptotic WT1 regulator)
- PAX9 (paired box 9)
- PFKFB4 (6-phosphofructo-2-kinase/fructose-2,6-biphosphatase 4)
- PICALM (phosphatidylinositol binding clathrin assembly protein)
- PLA1A (phospholipase A1 member A)
- PLD1 (phospholipase D1)
- PLK4 (polo like kinase 4)
- POLM (DNA polymerase mu)
- PTPRN2 (protein tyrosine phosphatase receptor type N2)
- RAB2A (RAB2A, member RAS oncogene family)
- RBMS2 (RNA binding motif single stranded interacting protein 2)
- RGS14 (regulator of G protein signaling 14)
- RGS5 (regulator of G protein signaling 5)
- RPL23 (ribosomal protein L23)
- RXRB (retinoid X receptor beta)
- SCD (stearoyl-CoA desaturase)
- SGCD (sarcoglycan delta)
- SHISAL1 (shisa like 1)
- SIRPA (signal regulatory protein alpha)
- SLC1A1 (solute carrier family 1 member 1)
- SORT1 (sortilin 1)
- SP1 (Sp1 transcription factor)
- SPRED2 (sprouty related EVH1 domain containing 2)
- STC1 (stanniocalcin 1)
- TBC1D2 (TBC1 domain family member 2)
- TBC1D30 (TBC1 domain family member 30)
- TBC1D5 (TBC1 domain family member 5)
- TLE4 (TLE family member 4, transcriptional corepressor)
- TNFAIP3 (TNF alpha induced protein 3)
- TNFRSF25 (TNF receptor superfamily member 25)
- TNPO2 (transportin 2)
- TNXB (tenascin XB)
- WT1 (WT1 transcription factor)
- XRCC4 (X-ray repair cross complementing 4)
- XYLB (xylulokinase)
- ZNF24 (zinc finger protein 24)
- ZNF639 (zinc finger protein 639)
- ZNF821 (zinc finger protein 821)

Decreased expression (97):
EFNB1, SUZ12P1, CBX8, CCNE1, CD53, IL2, PLSCR2, TCP11, ANKRD36, SULT1B1, IL24, DNAJC3, SMG1, ZNF721, CHRNA9, SPIN1, CD101, TLN1, SEMA4D, NFAT5, HAUS2, GSTM5, MFGE8, NID2, H1-4,
ZNF669, BCL11B, MTA2, LIMS2, FZD10, DGKE, LAMC3, FLT4, KCNMB4, MAP3K20, PRKAA2, GTF2A1, IFI6, DNAAF11, LINC00115, POM121L2, IL1RAPL2, H1-3, OSGIN1, POLL, DDX6, SUV39H2, FAM120C, ZNF264, RBBP5,
TNFSF15, SLC12A8, APBB1, MBTD1, RPGRIP1L, PRR14L, RAB3A, SNRPN, ACVR2B, SLC5A2, H4C3, DNM3, CRMP1, GUCY1B2, PADI1, RASSF8, MDM4, CPNE7, GNG3, KLHL28, ZNF652, RNF125, NFIX, CFAP45, SLC22A14,
TAOK1, GATC, RNF126P1, ATG10, GINS4, ITPKC, KIAA0894, RFPL1S, CACNA2D2, TEAD1, GUSBP3, ATP8B1, HOXC11, LYRM9, FBXW12, GLB1L, H2BC14, ALPK1, TEP1, KIRREL1, MED18, DOC2A
